Gene list: TAK-901_SW1417
Species: Homo sapiens
Database: Harmonizome dataset Tahoe Therapeutics Tahoe 100M Perturbation Atlas
Description: TAK-901 perturbation in SW1417 cell line (Tahoe Therapeutics)
Set type: drug perturbation
Association: gene-drug perturbation associations by differential expression of gene following drug perturbation
Measurement: gene expression by RNA-seq

Increased expression (100):
FTH1, HSP90AA1, FTL, RPS6, PABPC1, DCBLD2, GAPDH, HSP90AB1, RPS3, EPS8, RPL37A, TMSB10, RPS12, RPLP2, VMP1, B2M, SEMA3B, RPS19, GOLGA4, RPL12, RPL28, RPL18, CST3, APLP2, MGAT5,
RPL19, RPS17, EEF2, HSP90B1, SRRM2, RPL32, RPL36, RPS13, RPS5, RPL35A, NEBL, RPS11, RPL31, PRRC2C, RPS25, BRD2, RPL8, RPL23, EIF1, RPS29, ARHGAP26, TJP1, RPL26, POTEF, EIF5B,
DIAPH1, MYO1E, LUC7L3, NFAT5, GSTP1, RPS14, RPS15, SETD5, PPDPF, AKAP9, UBE2H, FXR1, RACK1, RPS21, AKAP13, RPL7A, PPP6R3, YBX1, RPS8, GLS2, RPL11, CTNNB1, KMT2C, MKLN1, NPM1,
KTN1, HIVEP2, GOLGB1, ATP5F1E, HNRNPH1, ANKHD1, VEGFA, SIK3, MACF1, RPS23, SET, KRT18, DNAJC5, SON, PNN, ARHGAP42, RPL9, MATR3, YAP1, PSMA7, ANXA2, TRA2A, RPS4X, TRIM2, CALM1

Decreased expression (100):
MAML2, KLF10, ZMYND8, ARRDC3, TNFAIP3, SCD, AGAP1, TMCC1, TMEM123, PTPRN2, GPRC5A, NKD1, LOC102724023, EHBP1, SERPINE2, STAT1, SNTB1, PARP14, KDM7A, PGK1, HSPA5, ROCK2, IER3, SDC4, PMEPA1,
TIPARP, CTNNA2, ZBTB20, IMMP2L, SDK1, MX2, SMAD7, NDRG1, AXIN2, MYL12B, IRF2BP2, AHNAK, LARS1, STAU1, ERO1A, IFIT2, P4HA1, HLA-E, SLC2A3, KDM3A, TRIM56, BCL2L1, ARL4C, CCND1, BMPR2,
EDN1, PLSCR1, TAF1D, FOSL1, KLK10, CTSD, RIGI, EPB41L1, TNFRSF10B, SEMA5A, CD2AP, GTF2IRD1, ARHGAP35, FGD4, NR1D1, PLAUR, TRIB1, ITGB4, GCC2, KPNB1, ITPKC, SOX9, TMEM41B, COPB2, NFIA,
ARF1, IRF3, DLG1, OSER1, ZNF33A, ZBTB46, S100A6, DDX10, EIF2S1, EXOC4, NUAK2, MIDEAS, NFKBIZ, SLC38A1, RPL6, BHLHE40, PATJ, TPM4, AGPAT3, ZNF217, APCDD1, UBE2I, FRAS1, NRIP1, THSD4
